Gene list: sulpiride-4389
Species: Homo sapiens
Database: Harmonizome dataset CMAP Signatures of Differentially Expressed Genes for Small Molecules
Set type: small molecule perturbation
Association: gene-small molecule associations by differential expression of gene following small molecule perturbation
Measurement: gene expression by microarray

Increased expression (98):
- LSP1 (lymphocyte specific protein 1)
- NDUFAF5 (NADH:ubiquinone oxidoreductase complex assembly factor 5)
- ACACB (acetyl-CoA carboxylase beta)
- CYP2C9 (cytochrome P450 family 2 subfamily C member 9)
- IGFBP7 (insulin like growth factor binding protein 7)
- OLFM1 (olfactomedin 1)
- FPR3 (formyl peptide receptor 3)
- TCN1 (transcobalamin 1)
- DAPK2 (death associated protein kinase 2)
- SPOCK2 (SPARC (osteonectin), cwcv and kazal like domains proteoglycan 2)
- AMACR (alpha-methylacyl-CoA racemase)
- CALD1 (caldesmon 1)
- NEUROG2 (neurogenin 2)
- RNF5 (ring finger protein 5)
- IL24 (interleukin 24)
- IRAG2 (inositol 1,4,5-triphosphate receptor associated 2)
- TASL (TLR adaptor interacting with endolysosomal SLC15A4)
- PDPK1 (3-phosphoinositide dependent protein kinase 1)
- PPP2R5B (protein phosphatase 2 regulatory subunit B'beta)
- HTR2C (5-hydroxytryptamine receptor 2C)
- TUBA3C (tubulin alpha 3c)
- FGF22 (fibroblast growth factor 22)
- F13A1 (coagulation factor XIII A chain)
- PDLIM5 (PDZ and LIM domain 5)
- RAB11B (RAB11B, member RAS oncogene family)
- HCRT (hypocretin neuropeptide precursor)
- CD83 (CD83 molecule)
- NCF4 (neutrophil cytosolic factor 4)
- BMP6 (bone morphogenetic protein 6)
- RAB14 (RAB14, member RAS oncogene family)
- FGF18 (fibroblast growth factor 18)
- CTNNA1 (catenin alpha 1)
- CACNB1 (calcium voltage-gated channel auxiliary subunit beta 1)
- TEF (TEF transcription factor, PAR bZIP family member)
- ACAN (aggrecan)
- APOBEC3C (apolipoprotein B mRNA editing enzyme catalytic subunit 3C)
- CDKAL1 (CDKAL1 threonylcarbamoyladenosine tRNA methylthiotransferase)
- RAI2 (retinoic acid induced 2)
- PLCE1 (phospholipase C epsilon 1)
- SEMA4D (semaphorin 4D)
- PALM (paralemmin)
- MAL (mal, T cell differentiation protein (MAL blood group))
- DDO (D-aspartate oxidase)
- CAVIN1 (caveolae associated protein 1)
- ZRSR2P1 (ZRSR2 pseudogene 1)
- TRIM49 (tripartite motif containing 49)
- CLEC4M (C-type lectin domain family 4 member M)
- SAYSD1 (SAYSVFN motif domain containing 1)
- PTPN1 (protein tyrosine phosphatase non-receptor type 1)
- CNN1 (calponin 1)
- RASSF4 (Ras association domain family member 4)
- IL12B (interleukin 12B)
- BCL2 (BCL2 apoptosis regulator)
- PSG1 (pregnancy specific beta-1-glycoprotein 1)
- RNASE2 (ribonuclease A family member 2)
- COL8A2 (collagen type VIII alpha 2 chain)
- BTNL3 (butyrophilin like 3)
- DYM (dymeclin)
- ITGB6 (integrin subunit beta 6)
- OSBP2 (oxysterol binding protein 2)
- PMFBP1 (polyamine modulated factor 1 binding protein 1)
- CHI3L1 (chitinase 3 like 1)
- ANO1 (anoctamin 1)
- RUNX1 (RUNX family transcription factor 1)
- SPPL2B (signal peptide peptidase like 2B)
- TCF12 (transcription factor 12)
- LPP (LIM domain containing preferred translocation partner in lipoma)
- CRLF2 (cytokine receptor like factor 2)
- MMP3 (matrix metallopeptidase 3)
- SIRPA (signal regulatory protein alpha)
- AZGP1 (alpha-2-glycoprotein 1, zinc-binding)
- PKNOX1 (PBX/knotted 1 homeobox 1)
- HLA-DPA1 (major histocompatibility complex, class II, DP alpha 1)
- SPP1 (secreted phosphoprotein 1)
- RAB6B (RAB6B, member RAS oncogene family)
- CDK13 (cyclin dependent kinase 13)
- LAMC3 (laminin subunit gamma 3)
- PLEKHM1 (pleckstrin homology and RUN domain containing M1)
- MET (MET proto-oncogene, receptor tyrosine kinase)
- TNS1 (tensin 1)
- CHRNA6 (cholinergic receptor nicotinic alpha 6 subunit)
- GM2A (ganglioside GM2 activator)
- ELL2 (elongation factor for RNA polymerase II 2)
- EXPH5 (exophilin 5)
- ALDOB (aldolase, fructose-bisphosphate B)
- TM4SF4 (transmembrane 4 L six family member 4)
- DCBLD2 (discoidin, CUB and LCCL domain containing 2)
- PIP (prolactin induced protein)
- EMX1 (empty spiracles homeobox 1)
- EYA3 (EYA transcriptional coactivator and phosphatase 3)
- KRT9 (keratin 9)
- TNFAIP2 (TNF alpha induced protein 2)
- CALCR (calcitonin receptor)
- CEP112 (centrosomal protein 112)
- GRM1 (glutamate metabotropic receptor 1)
- SLC6A6 (solute carrier family 6 member 6)
- FBN1 (fibrillin 1)
- CLDN8 (claudin 8)

Decreased expression (99):
ACTL8 ACTR8 ADCY6 ADM AFAP1 AGPAT3 AHDC1 AMT APLP1 ATAT1 ATG9A B3GNT4 BHLHE41 BTF3P11 C10orf95 C1orf54 CA5BP1 CACNA1H CCZ1B CD3D CES3 CLDN9 DNAL4 DPY19L1P1 ELP6
EMSY ERN2 F2R FBXO2 GALNT14 GCNT1 GUSBP3 H4C1 H4C3 HDAC7 HERC5 HIRA HMOX1 HOOK1 HSD17B14 IFIT1 IFT70A IL22 INO80D IRF9 KCNIP1 KCNS1 LIME1 LSM14B LY6G6C
MED15 METTL8 MRPL41 MTMR6 MUC3A NRSN2 OAS3 PCDHGA10 PCOTH PDE6B PEX26 PIM2 PLAC1 PLD3 PLEKHO1 PLXNB3 POLM POMT2 POU4F2 PP14571 PRELID3A RGS20 RNF208 RORC RPL10L
RUSC2 SH2B3 SIGLEC15 SIX1 SLC39A7 SNTA1 SPRR2B STAG3 STARD3 STRA6 TPSG1 TRAIP TRAPPC14 TRIM21 TRMU UBXN6 USP36 VASH2 WDR4 XYLT2 ZBTB22 ZNF573 ZSCAN2 ZW10
